respiratory syncytial virus (RSV)_human_bronchial epithelial cells_GDS2023_microbe:180
Homo sapiens, Enrichr library Microbe Perturbations from GEO

Study: GDS2023
Set type: genes differentially expressed after infection
Resource: http://www.ncbi.nlm.nih.gov/geo/

Up-regulated or higher (210):
AARS1, ACTB, ACTG1, ADAMTS1, ADM, ADRB2, AKR1C1, ALDH2, ANXA2P2, APLP2, AQP3, ARL4A, ARL4C, ATF4, ATP6V1F, AVPI1, BASP1, BHLHE40, BLVRB, BTG1, CBX4, CDKN1A, CDKN1B, CEBPB, CEBPD,
CIART, COL17A1, CRCT1, CSTA, CSTB, CXCL8, DCAF6, DDIT3, DDIT4, DKK1, DNAJB9, DSG3, DSP, DUSP10, DUSP5, ECM1, EEF1A1, EEF1A1P9, EEF1B2, EEF1G, EEF2, EFNA1, EGR1, EIF3CL, EIF3H,
EIF4B, ERP29, ERRFI1, F3, FLNA, FLRT3, FN1, FOXA2, FOXQ1, FTH1, FTH1P5, FTL, GABARAP, GADD45A, GARS1, GCLC, GDF15, GNA13, GOLPH3L, GRPEL2, GSTP1, H1-10, HBEGF, HERPUD1, HES1,
HK1, HMGA1, HMGB2, HNRNPA1, HNRNPA1P10, HNRNPDL, HSD17B2, HSPA13, HSPA5, HSPB1, IER3, IFNGR2, INHBA, IQGAP1, IRF6, IRS2, KLF4, KLF5, KLF6, KLHDC8B, KRT15, KRT16, KRT17, KRT23, KRT5,
KRT6C, LAMB3, LCN2, LDHB, LGALS1, LGALS3, LINC00520, LRRC42, LURAP1L, MMP1, MT-ND4, MT1H, MT2A, MYH9, NACA, NDRG1, NFIL3, NFKBIA, NR1D1, NUAK2, NUPR1, NXN, ODC1, OTUD1, PABPC3,
PDLIM1, PER1, PFDN2, PIM1, PIM3, PLAU, PMAIP1, PNRC1, PPL, PPP1R15A, PRSS8, PSAP, PTGS2, RHCG, RND3, RNF19B, RPL11, RPL12, RPL13A, RPL23A, RPL29, RPL3, RPL36A, RPL39, RPL4,
RPL41, RPL7A, RPL8, RPLP0, RPLP0P6, RPS18, RPS2, RPS20, RPS25, RPS3, RPS3A, RPS5, RPS6, RPS9, RPSA, RRAGC, RSRC2, S100A2, S100A8, S100A9, S100P, SAT1, SDCBP, SESN2, SGK1,
SIAH2, SIK1, SLC25A6, SLC2A1, SLC38A2, SLC3A2, SLPI, SNAI2, SNHG6, SNHG8, SPIRE1, SPRR1A, SPRR1B, SPRR3, TFAP2A, TGIF1, TKT, TMBIM1, TMSB10, TNFAIP3, TNFAIP8, TOB1, TRIB1, TRIB3, TRIP10,
TSC22D3, UBA52, UBC, UPP1, VAT1, VEGFA, WASF2, ZFAS1, ZFP36, ZNF217

Down-regulated or lower (390):
RAB1A, IER2, MSMO1, MIR22HG, SLC25A32, NBPF9, TDG, AMD1, MRPL51, NAE1, SYNCRIP, H3-3B, CCND2, SYPL1, DCTPP1, ACTN4, MKNK2, CDCA4, BANF1, LIMK2, HNRNPH3, KPNA2, GOLPH3, FSCN1, SPPL2A,
PAFAH1B1, ATP6V0D1, NDUFB9, ID1, ARPC5L, EHD1, CYREN, ARF4, PITPNB, NRIP1, TXNDC9, PNRC2, NIP7, ERH, CAVIN1, EIF5, ATP5PF, TAGLN2, SEC61B, INSIG1, CUL3, RRAGA, TUFT1, C1QBP, SRSF9,
TMEM40, CRK, YWHAG, NOL11, REEP3, MT-ND2, ENO1, DBI, RAB5IF, ZBED2, CRYBG1, CCND1, NOP58, AMIGO2, SUPT16H, CLIC1, OAT, NPTN, SERTAD1, DENND6A, DHX15, TM9SF2, DDX21, POM121C, RAN,
DPM1, PSMA4, HMGCR, SRSF3, TIMCC, FDPS, BLCAP, TAF7, CCT2, CTR9, BUB3, TNFRSF1A, DNAJA1, SELENOS, SF3B4, TNS4, TLNRD1, IRF2BPL, CD81, PTS, MAP7D1, OAZ1, TRIM16, SRSF1, LBR,
YWHAQ, KLF10, STIP1, PGAM1, CORO1C, ZDHHC7, BAG3, ATXN1L, ARPC1A, CHTF8, SRP9, TUBB, SOX7, AP2M1, MT-ND3, RCC2, GPRC5A, ILF2, UQCRFS1, MICU2, TXNDC17, DDX1, ARRDC4, TNFAIP1, FST,
DUSP6, BLOC1S4, PWP1, JPT1, RAB34, RGS2, CLSTN1, SOX15, SON, PRDX1, PANK3, GMFB, EPCAM, HMGN3, GAR1, HMGN2, ABRACL, GLUL, TNFRSF21, ACAT2, ABCE1, TIGAR, FERMT1, VCL, SLC25A3,
SACK1A, MT-CO3, B3GNT5, PKP3, CKS2, UBE2N, SRP19, TUBA1B, SEMA4B, DNAJB1, FADD, SRSF6, NIFK, RTL8C, AKIRIN1, IER5, DDX3X, VASP, MRFAP1L1, CHSY1, JAG2, TUBA1A, IMP3, ATP5ME, RASA1,
TXNIP, MRPL15, NET1, SPHK1, HDAC1, POLR2B, GTPBP4, PTP4A2, EFNB2, MT1G, DHCR24, NBPF15, RTN4, PTRH2, CALM1, TMEM165, SEC61G, GJB6, MYD88, FADS2, USP14, ACLY, PTMAP5, GTF3C6, UBLCP1,
LRRC47, LAMA5, CYP27B1, TUBA1C, STARD4, VPS37B, HSPA8, MRPL36, SOWAHC, PBDC1, LASP1, STARD7, AGRN, ZMPSTE24, BZW1, MRPL3, RRS1, KCTD12, DYNLT1, DNTTIP2, NACA4P, UBP1, PPIF, DERA, LOC100505584,
SMIM15, TRA2B, YTHDF2, MIR205HG, ALDH1A3, HNRNPR, SMTN, PRDX4, SNRPG, ZRANB2, ZYX, YWHAB, PSME3, ZWINT, PHLDA2, INO80C, PALM2AKAP2, DUSP4, SOD1, FDFT1, CTPS1, PSMB6, TMEM154, DYNLT3, PMEPA1,
CRY1, ANGPTL4, CAB39, RBM12, MARCKSL1, FBXO30, TMEM41B, TOMM5, NORAD, PCNA, ITGB6, HAS3, ITGAV, CYCS, PNMA1, GSKIP, RPL36AL, TUBB2A, SEC16A, NDUFS6, VEGFC, TUBB6, TPD52L2, HSPE1, KCTD10,
SLIRP, MT1F, SS18L2, MAT2A, PSMD12, SERPINH1, SEM1, SQLE, WDR82, TMEM167A, H3P6, MAP2K3, PLIN3, MGAT1, PLSCR3, TUBB3, MLLT11, RAB8A, MT-CO1, ETF1, CRELD2, EFHD2, HNRNPA0, SUMO2, SRSF7,
NCOA4, PNN, ISG20L2, ANXA8, BRD2, SRSF2, SNHG1, KRTAP2-3, NAA50, LUC7L3, VDAC3, C14orf119, H2AZ1, TMX1, FGFBP1, C1orf116, DKC1, HSP90AA1, DYNLL1, CIAO2A, SRSF5, PHF23, VCP, EIF4A3, MYADM,
TMEM14B, PTHLH, ORMDL2, TRIM28, THBS1, CYP51A1, DUSP11, HNRNPA2B1, ENC1, NOP56, G3BP2, TRMT10C, SNRPD3, BCAP31, FAM110C, LDLR, HOMER3, HNRNPAB, UFD1, NHP2, UAP1, UTP3, OXSR1, DDX5, GNPNAT1,
MT-CO2, LSS, RNF4, TUSC1, TTC19, PTGES3, NBPF14, RBMS1, MT1E, TUBB4B, FOSL1, GJB2, NDUFC2, BAG5, IL1B, TUBA4A, MOAP1, PDCD10, NUDT19, G0S2, FGFR3, PSME2, TSPYL4, JUNB, PNP,
LOC100505937, SDC1, SACK1H, HMGCS1, INAVA, HSPA1B, HSPA1A, SNRPB2, LAD1, GET1, TM2D2, NDUFA1, TSPYL1, BNC1, IDI1
